CPC015 NPC 24H-sertraline hydrochloride-10.0
Homo sapiens, Enrichr library LINCS L1000 Chem Pert

Set type: genes differentially expressed after treatment with a drug or compound
Resource: https://clue.io/

Up-regulated or higher (47):
EIF1AX, COL19A1, STK10, AOAH, CACNA1D, ITGB1BP2, AKT1, HEMK1, TAF7L, NPM1, DENND1C, CDKN2D, ASAP2, APOA1, CDC42BPA, GOLGA1, WSB1, EFCAB11, AMPD2, GTF2E2, SPAG7, MCM3, NUCB1, FGA, AP3S2,
WASHC3, ESR1, LYST, ARIH1, C1QA, CCKAR, CRBN, CDK1, NUP62, NRG1, IQCH, COX5A, HLA-DOA, ZFAND5, HTRA2, ALPG, LHCGR, C1QB, PTPN13, ANAPC5, RFC5, EPAS1

Down-regulated or lower (49):
RUVBL1, IFT74, INVS, AVEN, PMP22, GLUL, DDX28, BCLAF1, PGRMC1, CCL18, CORO1A, ID4, DRAM1, ZNF821, ARHGEF6, EPS8, PCLAF, KATNA1, WSB2, RRP12, FAM149B1, APOOL, CYLD, RNF34, NPBWR2,
ECEL1, PIGB, LMX1B, NPEPL1, MVB12B, CDK10, DPF2, CHRNA4, ETAA1, SPDL1, ID3, TRAPPC6A, LPAR2, FAM234B, WNT7A, DPYD, KAT8, CTBP2, BMP15, SMNDC1, SOX11, MEST, REEP4, GPR161
